# AF-10-BU38_0.1uM

Organism: Homo sapiens
Source: Harmonizome dataset NIBR DRUG-seq U2OS MoA Box Gene Expression Profiles
Set type: drug perturbation
Association: gene-drug perturbation associations by differential expression of gene following drug perturbation
Measurement: gene expression by RNA-seq

Dose=0.1uM, 2,4-Dichloro-5-sulfamoylbenzoic acid, Carbonic Anhydrase Type I Inhibitors;Carbonic Anhydrase Type II Inhibitors targeting CA2 (Novartis, 17655)

Increased expression (4):
RHOG ZNF740 RPS9 MUC2

Decreased expression (1):
STRBP

Link: https://pubchem.ncbi.nlm.nih.gov/compound/17655
